9-ING-41_C32
Homo sapiens, Harmonizome dataset Tahoe Therapeutics Tahoe 100M Perturbation Atlas

9-ING-41 perturbation in C32 cell line (Tahoe Therapeutics)

Set type: drug perturbation
Association: gene-drug perturbation associations by differential expression of gene following drug perturbation
Measurement: gene expression by RNA-seq

Increased expression (100):
GAPDH, GPC6, VIM, FMN1, MAGI2, SERPINE2, MT2A, ACTG1, IFI16, MDGA2, FRMD4A, PITPNC1, PTCHD4, WWTR1, COL19A1, EXOC4, ZBTB20, DCBLD2, NPC1, SFTPA2, VCL, RPS12, NAV1, LRMDA, SETBP1,
EHBP1, NAV3, ZSWIM6, ENO1, IFI6, IMMP2L, TLE4, RPS8, PAX3, ACTN1, DST, PPFIBP1, ITPR2, EEF2, PCDH7, BPTF, TRIM9, B2M, PDLIM5, VPS13B, NSMCE2, RPL37A, INTS6, NCOA7, CEMIP2,
AHCYL2, HMGA2, EFCAB13, MBNL1, AHNAK, SMYD3, CPED1, SQSTM1, APLP2, CAMSAP2, MCTP1, ASPM, RPS3, POTEF, HSP90AA1, PCLO, ARL6IP1, ITGB3BP, TPT1, SHISA5, RO60, ATP2B4, AEBP2, NRP2, LYST,
STAT1, DOCK4, SEMA3A, IL6ST, MTPN, UTRN, TSC22D1, HS2ST1, RHOBTB3, ATXN7L1, MED13L, MITF, MBD5, PTPRG, SHROOM4, ZFYVE16, DSTYK, TNRC6B, SRGAP2, GPHN, STAT3, CYTH3, EXOC6B, LINC02798, PARD3B

Decreased expression (100):
HSPA5, HSP90B1, VGF, NDRG1, ERO1A, HILPDA, NAMPT, CD109, TAC4, NBAS, SCD, CHSY1, FYN, ESYT2, P4HB, KMT2C, RBPJ, COPA, NUP58, PHF21A, CDC73, PDIA4, UBR5, KIRREL1, PDIA3,
RNF145, PTK2, TANC2, KMT2E, WDR45B, FMNL2, PDK3, GOLGA4, CALU, WSB1, KDM5B, EGLN1, MEF2A, IGFBP3, CNOT2, RNF24, CABIN1, CALR, NPR2, GARS1, HIF1A, TNFRSF19, ZNF292, FNDC3B, FOSL1,
GDF15, TBC1D22A, PRKRIP1, CANX, NLGN1, PGK1, MAML3, INSIG1, RFX7, TMEM123, HSPG2, NT5C3A, BRWD1, PAFAH1B1, PYGB, HELZ, FAM162A, INSIG2, INPP4B, POM121, MARK3, PTTG1IP, SCARB1, AKAP12, P4HA1,
IGF1R, PAN3, IGFBP5, DDIT4, PDPK1, RNMT, SSH1, USP3, FIP1L1, RBMS3, PIK3C2A, KHDRBS1, HOOK2, FOXJ3, UBA6, PTPRJ, SETD5, PLOD2, RAB6A, PJA2, NPEPPS, TAGLN2, ARID2, BIRC6, TENT4A
